# CPC014 HA1E 6H-hy-10044-10.0

Organism: Homo sapiens
Source: Enrichr library LINCS L1000 Chem Pert
Set type: genes differentially expressed after treatment with a drug or compound
Resource: https://clue.io/

Up-regulated or higher (64):
- ACSBG1 (acyl-CoA synthetase bubblegum family member 1)
- ALG12 (ALG12 alpha-1,6-mannosyltransferase)
- ALPL (alkaline phosphatase, biomineralization associated)
- ANK2 (ankyrin 2)
- ANXA2P1 (annexin A2 pseudogene 1)
- ARHGEF10 (Rho guanine nucleotide exchange factor 10)
- ARIH1 (ariadne RBR E3 ubiquitin protein ligase 1)
- ARL6IP4 (ARF like GTPase 6 interacting protein 4)
- ASPN (asporin)
- BAIAP2 (BAR/IMD domain containing adaptor protein 2)
- C11orf71 (chromosome 11 open reading frame 71)
- CAPN10 (calpain 10)
- CASC3 (CASC3 exon junction complex subunit)
- CASP6 (caspase 6)
- CCDC15 (coiled-coil domain containing 15)
- CCKBR (cholecystokinin B receptor)
- CCL5 (C-C motif chemokine ligand 5)
- CD209 (CD209 molecule)
- CGREF1 (cell growth regulator with EF-hand domain 1)
- CHRNG (cholinergic receptor nicotinic gamma subunit)
- CLEC4A (C-type lectin domain family 4 member A)
- DACT1 (dishevelled binding antagonist of beta catenin 1)
- DENR (density regulated re-initiation and release factor)
- DERA (deoxyribose-phosphate aldolase)
- DNAJC15 (DnaJ heat shock protein family (Hsp40) member C15)
- DOCK6 (dedicator of cytokinesis 6)
- ECD (ecdysoneless cell cycle regulator)
- EDEM2 (ER degradation enhancing alpha-mannosidase like protein 2)
- EDNRB (endothelin receptor type B)
- EHMT1 (euchromatic histone lysine methyltransferase 1)
- ESR1 (estrogen receptor 1)
- FBXO11 (F-box protein 11)
- FBXO9 (F-box protein 9)
- GPER1 (G protein-coupled estrogen receptor 1)
- GYS1 (glycogen synthase 1)
- HHEX (hematopoietically expressed homeobox)
- HSD17B11 (hydroxysteroid 17-beta dehydrogenase 11)
- KLF9 (KLF transcription factor 9)
- LDB1 (LIM domain binding 1)
- LEPR (leptin receptor)
- LOX (lysyl oxidase)
- LSM14A (LSM14A mRNA processing body assembly factor)
- MARS1 (methionyl-tRNA synthetase 1)
- NPRL3 (NPR3 like, GATOR1 complex subunit)
- NR0B1 (nuclear receptor subfamily 0 group B member 1)
- NR0B2 (nuclear receptor subfamily 0 group B member 2)
- NR1I2 (nuclear receptor subfamily 1 group I member 2)
- NTRK2 (neurotrophic receptor tyrosine kinase 2)
- PPFIBP2 (PPFIB scaffold protein 2)
- PRCP (prolylcarboxypeptidase)
- PRPF18 (pre-mRNA processing factor 18)
- PSMA7 (proteasome 20S subunit alpha 7)
- PTK2B (protein tyrosine kinase 2 beta)
- PTMA (prothymosin alpha)
- RAB11FIP2 (RAB11 family interacting protein 2)
- RBM6 (RNA binding motif protein 6)
- SLC19A4P (solute carrier family 19 member 4, pseudogene)
- SMNDC1 (survival motor neuron domain containing 1)
- SPR (sepiapterin reductase)
- TCF20 (transcription factor 20)
- TGM2 (transglutaminase 2)
- TM4SF1 (transmembrane 4 L six family member 1)
- TRAPPC6A (trafficking protein particle complex subunit 6A)
- TSKU (tsukushi, small leucine rich proteoglycan)

Down-regulated or lower (43):
ALDH9A1, DPY19L2P2, IGHM, CTNNAL1, GAPDH, SMYD3, STK25, CANT1, HSPH1, PHGDH, KAZALD1, HOXB8, CBFA2T2, CDK1, CD86, RAI14, HDGFL3, CACNA1I, ALDOA, FGA, OLFML2B, COPB2, GAP43, TOP2A, ATP5MJ,
ACAT2, PFKL, MELK, IL1R1, GFRA2, HOOK2, AMOT, CHI3L1, ZNF586, ADH5, SGF29, FXYD5, CLEC1B, CALM1, FKBP4, ATG13, NALF2, TXNL4B
